Organism: Homo sapiens
Source: Harmonizome dataset Tahoe Therapeutics Tahoe 100M Perturbation Atlas
Set type: drug perturbation
Association: gene-drug perturbation associations by differential expression of gene following drug perturbation
Measurement: gene expression by RNA-seq

Increased expression (100):
- HDAC9 (histone deacetylase 9)
- ZSWIM6 (zinc finger SWIM-type containing 6)
- SOD2 (superoxide dismutase 2)
- HIVEP2 (HIVEP zinc finger 2)
- VCL (vinculin)
- ETS1 (ETS proto-oncogene 1, transcription factor)
- AKAP12 (A-kinase anchoring protein 12)
- VMP1 (vacuole membrane protein 1)
- IGFBP3 (insulin like growth factor binding protein 3)
- MSN (moesin)
- GOLGB1 (golgin B1)
- MAGI2 (membrane associated guanylate kinase, WW and PDZ domain containing 2)
- KYNU (kynureninase)
- PTPRK (protein tyrosine phosphatase receptor type K)
- VEGFA (vascular endothelial growth factor A)
- ATXN1 (ataxin 1)
- PHLDA1 (pleckstrin homology like domain family A member 1)
- INTS6 (integrator complex subunit 6)
- EDIL3 (EGF like and discoidin domains 3)
- EXT1 (exostosin glycosyltransferase 1)
- FRMD4A (FERM domain containing 4A)
- MBNL1 (muscleblind like splicing regulator 1)
- ATP2B1 (ATPase plasma membrane Ca2+ transporting 1)
- KCNMA1 (potassium calcium-activated channel subfamily M alpha 1)
- NR3C1 (nuclear receptor subfamily 3 group C member 1)
- HMGA2 (high mobility group AT-hook 2)
- TIMP2 (TIMP metallopeptidase inhibitor 2)
- PDLIM5 (PDZ and LIM domain 5)
- ASPH (aspartate beta-hydroxylase)
- IL1RAPL1 (interleukin 1 receptor accessory protein like 1)
- SLC38A2 (solute carrier family 38 member 2)
- PALLD (palladin, cytoskeletal associated protein)
- PPFIBP1 (PPFIB scaffold protein 1)
- PCBP2 (poly(rC) binding protein 2)
- GRIN2A (glutamate ionotropic receptor NMDA type subunit 2A)
- RND3 (Rho family GTPase 3)
- GLIS3 (GLIS family zinc finger 3)
- EGFR (epidermal growth factor receptor)
- BRD2 (bromodomain containing 2)
- FNIP1 (folliculin interacting protein 1)
- RBMS3 (RNA binding motif single stranded interacting protein 3)
- AHR (aryl hydrocarbon receptor)
- PDE10A (phosphodiesterase 10A)
- NEDD4L (NEDD4 like E3 ubiquitin protein ligase)
- IRAK2 (interleukin 1 receptor associated kinase 2)
- JMJD1C (jumonji domain containing 1C)
- FLNB (filamin B)
- LPP (LIM domain containing preferred translocation partner in lipoma)
- GPC6 (glypican 6)
- LAMC1 (laminin subunit gamma 1)
- ARIH1 (ariadne RBR E3 ubiquitin protein ligase 1)
- APLP2 (amyloid beta precursor like protein 2)
- TBC1D8 (TBC1 domain family member 8)
- IQCJ-SCHIP1 (IQCJ-SCHIP1 readthrough)
- EGR1 (early growth response 1)
- IMMP2L (inner mitochondrial membrane peptidase subunit 2)
- SMG1 (SMG1 nonsense mediated mRNA decay associated PI3K related kinase)
- ZMIZ1 (zinc finger MIZ-type containing 1)
- MBNL2 (muscleblind like splicing regulator 2)
- NFATC2 (nuclear factor of activated T cells 2)
- DCBLD1 (discoidin, CUB and LCCL domain containing 1)
- HERC4 (HECT and RLD domain containing E3 ubiquitin protein ligase 4)
- SMAD3 (SMAD family member 3)
- RPS6KA3 (ribosomal protein S6 kinase A3)
- GPR176 (G protein-coupled receptor 176)
- TUT7 (terminal uridylyl transferase 7)
- LGALS3BP (galectin 3 binding protein)
- TMEM132D (transmembrane protein 132D)
- RFX3 (regulatory factor X3)
- WWTR1 (WW domain containing transcription regulator 1)
- NABP1 (nucleic acid binding protein 1)
- PITPNB (phosphatidylinositol transfer protein beta)
- FTH1 (ferritin heavy chain 1)
- RAB7A (RAB7A, member RAS oncogene family)
- FMNL2 (formin like 2)
- NFAT5 (nuclear factor of activated T cells 5)
- NOTCH2 (notch receptor 2)
- LYST (lysosomal trafficking regulator)
- N4BP2L2 (NEDD4 binding protein 2 like 2)
- IGFBP7 (insulin like growth factor binding protein 7)
- PALM2AKAP2 (PALM2 and AKAP2 fusion)
- ZCCHC7 (zinc finger CCHC-type containing 7)
- CD44 (CD44 molecule (IN blood group))
- KMT2E (lysine methyltransferase 2E (inactive))
- MYADM (myeloid associated differentiation marker)
- ERBIN (erbb2 interacting protein)
- PHLDB2 (pleckstrin homology like domain family B member 2)
- TRIM55 (tripartite motif containing 55)
- CRY1 (cryptochrome circadian regulator 1)
- AKT3 (AKT serine/threonine kinase 3)
- NTN4 (netrin 4)
- SPARC (secreted protein acidic and cysteine rich)
- USP9X (ubiquitin specific peptidase 9 X-linked)
- SEPTIN9 (septin 9)
- AKAP13 (A-kinase anchoring protein 13)
- TNFAIP3 (TNF alpha induced protein 3)
- C6orf62 (chromosome 6 open reading frame 62)
- GATAD2A (GATA zinc finger domain containing 2A)
- PICALM (phosphatidylinositol binding clathrin assembly protein)
- ARHGAP24 (Rho GTPase activating protein 24)

Decreased expression (100):
FN1, NAMPT, VIM, TPT1, HLA-B, HIF1A, PGK1, ITGB1, HSPA5, TRIO, IER3, BASP1, TMSB10, MARCKS, OGA, ANLN, RPS24, MXI1, MYH9, KDM3A, ZMYND8, STAT1, ZNF292, GNAS, WSB1,
PARP14, ARL6IP1, NUCKS1, PTMA, AHNAK, TOP2A, POLR2A, ELL2, SCD, DEK, P4HA2, NAP1L1, RRBP1, ANXA2, RPL26, TPM4, KPNB1, TUBB, RTN4, RBM39, TMSB4X, FLNA, MKI67, RPL35A, HSP90B1,
COL1A1, ARPC2, KLF6, HNRNPH1, ICAM1, CANX, RPS4X, LCORL, NPEPPS, KIF4A, ACSL4, SMC4, HLA-C, IFI16, NDRG1, SDC4, MAP4, IFIT3, AP3B1, RPL19, SRGN, FTL, CD63, MARCHF6, KHDRBS1,
CENPF, LOXL2, SPAG9, PRELID2, AFDN, APP, RNF213, DENND5A, THBS2, RAI1, ACTG1, UGCG, RPL11, ARFGEF2, YWHAE, UBE2O, DIAPH3, IRF2BP2, PNISR, CAVIN1, PJA2, TPX2, HNRNPA2B1, RPS21, BRWD3

Set: BI-78D3_SNU-423
BI-78D3 perturbation in SNU-423 cell line (Tahoe Therapeutics)
